Gene set: CPC001 HA1E 24H-halcinonide-10.0
Species: Homo sapiens
Database: Enrichr library LINCS L1000 Chem Pert
Set type: genes differentially expressed after treatment with a drug or compound
Resource: https://clue.io/

Up-regulated or higher (45):
- ADH5 (alcohol dehydrogenase 5 (class III), chi polypeptide)
- AGO2 (argonaute RISC catalytic component 2)
- AKR1C3 (aldo-keto reductase family 1 member C3)
- ALOX5AP (arachidonate 5-lipoxygenase activating protein)
- AMDHD2 (amidohydrolase domain containing 2)
- ARPP19 (cAMP regulated phosphoprotein 19)
- ATMIN (ATM interactor)
- CDH3 (cadherin 3)
- CERS4 (ceramide synthase 4)
- CHAC1 (ChaC glutathione specific gamma-glutamylcyclotransferase 1)
- COX7C (cytochrome c oxidase subunit 7C)
- CWH43 (cell wall biogenesis 43 C-terminal homolog)
- CXCR5 (C-X-C motif chemokine receptor 5)
- DGCR6L (DiGeorge syndrome critical region gene 6 like)
- EPS8L2 (EPS8 signaling adaptor L2)
- EYA2 (EYA transcriptional coactivator and phosphatase 2)
- FBXO9 (F-box protein 9)
- FOSL1 (FOS like 1, AP-1 transcription factor subunit)
- FOXI1 (forkhead box I1)
- FRS2 (fibroblast growth factor receptor substrate 2)
- GTF2H2B (general transcription factor IIH subunit 2B (pseudogene))
- HILPDA (hypoxia inducible lipid droplet associated)
- HNRNPA3 (heterogeneous nuclear ribonucleoprotein A3)
- HSPG2 (heparan sulfate proteoglycan 2)
- HTT (huntingtin)
- IL15 (interleukin 15)
- IL16 (interleukin 16)
- IPPK (inositol-pentakisphosphate 2-kinase)
- IQSEC3 (IQ motif and Sec7 domain ArfGEF 3)
- KCND3 (potassium voltage-gated channel subfamily D member 3)
- KLHL27 (kelch like family member 27)
- KRT12 (keratin 12)
- LEPR (leptin receptor)
- LHCGR (luteinizing hormone/choriogonadotropin receptor)
- MOCS2 (molybdenum cofactor synthesis 2)
- NCK1 (NCK adaptor protein 1)
- PHGDH (phosphoglycerate dehydrogenase)
- PLA2G2E (phospholipase A2 group IIE)
- PRAMEF11 (PRAME family member 11)
- PTMA (prothymosin alpha)
- RBKS (ribokinase)
- SYNRG (synergin gamma)
- TRIM13 (tripartite motif containing 13)
- UBR7 (ubiquitin protein ligase E3 component n-recognin 7)
- WASHC3 (WASH complex subunit 3)

Down-regulated or lower (45):
ADAM11, AK2, AKR1C1, AKT1, AMZ2, ARHGAP15, ARID1A, ATN1, ATP2A3, ATXN7L1, BCR, BLZF1, BTBD7, CARMIL1, CCNF, CD27, CDKN2D, CEP57, CHCHD7, CREB1, CYP1A1, DHRS2, DSCR4, FASTKD1, FGA,
GJB5, GTF2E2, H4C4, HLF, IL13RA1, KAT7, KHDRBS3, KNL1, NPR2, NR3C1, NTRK2, NUP188, PPP1R14B, PRY, PXMP2, SASH3, STAMBP, TAF1D, TLE1, UFM1
